# LY-2584702 (tosylate salt)_HS-578T

Organism: Homo sapiens
Source: Harmonizome dataset Tahoe Therapeutics Tahoe 100M Perturbation Atlas
Set type: drug perturbation
Association: gene-drug perturbation associations by differential expression of gene following drug perturbation
Measurement: gene expression by RNA-seq

LY-2584702 (tosylate salt) perturbation in HS-578T cell line (Tahoe Therapeutics)

Increased expression (100):
- FN1 (fibronectin 1)
- EXT1 (exostosin glycosyltransferase 1)
- MYH9 (myosin heavy chain 9)
- FNDC3B (fibronectin type III domain containing 3B)
- TRIO (trio Rho guanine nucleotide exchange factor)
- LDHA (lactate dehydrogenase A)
- PARP14 (poly(ADP-ribose) polymerase family member 14)
- NKAIN3 (sodium/potassium transporting ATPase interacting 3)
- MT2A (metallothionein 2A)
- GAPDH (glyceraldehyde-3-phosphate dehydrogenase)
- HSP90AA1 (heat shock protein 90 alpha family class A member 1)
- ITGB1 (integrin subunit beta 1)
- CALU (calumenin)
- SPOCK1 (SPARC (osteonectin), cwcv and kazal like domains proteoglycan 1)
- COL6A3 (collagen type VI alpha 3 chain)
- ALCAM (activated leukocyte cell adhesion molecule)
- SOD2 (superoxide dismutase 2)
- LOX (lysyl oxidase)
- HNRNPA2B1 (heterogeneous nuclear ribonucleoprotein A2/B1)
- SP100 (SP100 nuclear body protein)
- TTC3 (tetratricopeptide repeat domain 3)
- LAMC1 (laminin subunit gamma 1)
- UBC (ubiquitin C)
- PRELID2 (PRELI domain containing 2)
- HIVEP2 (HIVEP zinc finger 2)
- NPM1 (nucleophosmin 1)
- PABPC1 (poly(A) binding protein cytoplasmic 1)
- PICALM (phosphatidylinositol binding clathrin assembly protein)
- STAT1 (signal transducer and activator of transcription 1)
- IL6ST (interleukin 6 cytokine family signal transducer)
- BNIP3L (BCL2 interacting protein 3 like)
- HSP90AB1 (heat shock protein 90 alpha family class B member 1)
- ITGA2 (integrin subunit alpha 2)
- RPS3 (ribosomal protein S3)
- ATXN1 (ataxin 1)
- FBXL7 (F-box and leucine rich repeat protein 7)
- MACF1 (microtubule actin crosslinking factor 1)
- CLTC (clathrin heavy chain)
- PDLIM5 (PDZ and LIM domain 5)
- SMAD3 (SMAD family member 3)
- ATP2B4 (ATPase plasma membrane Ca2+ transporting 4)
- RPL7 (ribosomal protein L7)
- RABGEF1 (RAB guanine nucleotide exchange factor 1)
- ATP2B1 (ATPase plasma membrane Ca2+ transporting 1)
- PSD3 (pleckstrin and Sec7 domain containing 3)
- ZBTB38 (zinc finger and BTB domain containing 38)
- FAM107B (family with sequence similarity 107 member B)
- GBE1 (1,4-alpha-glucan branching enzyme 1)
- NAV2 (neuron navigator 2)
- GOLGB1 (golgin B1)
- TLE4 (TLE family member 4, transcriptional corepressor)
- ZBTB20 (zinc finger and BTB domain containing 20)
- FAT1 (FAT atypical cadherin 1)
- ZSWIM6 (zinc finger SWIM-type containing 6)
- PRKDC (protein kinase, DNA-activated, catalytic subunit)
- ASPH (aspartate beta-hydroxylase)
- DST (dystonin)
- FBN1 (fibrillin 1)
- INTS6 (integrator complex subunit 6)
- PDIA5 (protein disulfide isomerase family A member 5)
- MBNL1 (muscleblind like splicing regulator 1)
- RPL11 (ribosomal protein L11)
- ANKHD1 (ankyrin repeat and KH domain containing 1)
- SCARB2 (scavenger receptor class B member 2)
- ZC3HAV1 (zinc finger CCCH-type containing, antiviral 1)
- FER (FER tyrosine kinase)
- SPTBN1 (spectrin beta, non-erythrocytic 1)
- INHBA (inhibin subunit beta A)
- IQGAP1 (IQ motif containing GTPase activating protein 1)
- MX2 (MX dynamin like GTPase 2)
- MICAL2 (microtubule associated monooxygenase, calponin and LIM domain containing 2)
- ARRDC3 (arrestin domain containing 3)
- EIF2AK2 (eukaryotic translation initiation factor 2 alpha kinase 2)
- HDAC9 (histone deacetylase 9)
- HSPA8 (heat shock protein family A (Hsp70) member 8)
- VPS13B (vacuolar protein sorting 13 homolog B)
- TNIP1 (TNFAIP3 interacting protein 1)
- RIGI (RNA sensor RIG-I)
- NFE2L1 (NFE2 like bZIP transcription factor 1)
- EIF4G2 (eukaryotic translation initiation factor 4 gamma 2)
- CAVIN1 (caveolae associated protein 1)
- NAP1L1 (nucleosome assembly protein 1 like 1)
- AGO3 (argonaute RISC catalytic component 3)
- PTK2 (protein tyrosine kinase 2)
- SLC4A7 (solute carrier family 4 member 7)
- LPP (LIM domain containing preferred translocation partner in lipoma)
- UBR4 (ubiquitin protein ligase E3 component n-recognin 4)
- AHI1 (Abelson helper integration site 1)
- SEC24D (SEC24 homolog D, COPII component)
- SRRM2 (serine/arginine repetitive matrix 2)
- SEC31A (SEC31 homolog A, COPII component)
- POSTN (periostin)
- CAPN2 (calpain 2)
- APP (amyloid beta precursor protein)
- DNAJA1 (DnaJ heat shock protein family (Hsp40) member A1)
- PALLD (palladin, cytoskeletal associated protein)
- YWHAE (tyrosine 3-monooxygenase/tryptophan 5-monooxygenase activation protein epsilon)
- PGM3 (phosphoglucomutase 3)
- SQLE (squalene epoxidase)
- AKAP9 (A-kinase anchoring protein 9)

Decreased expression (100):
VIM, SPARC, TMSB10, SERPINE1, NDRG1, COL1A2, COL1A1, RPL35A, IGFBP3, HSP90B1, PTMA, P4HB, LGALS1, TIMP3, VEGFA, FTH1, TMEM158, CYB5R3, TPM4, S100A9, IER3, S100A6, STC1, F3, FTL,
TGFBI, HLA-A, HSPA5, RPS6, PDIA3, ARL4C, HLA-B, POTEF, DPYD, RPLP1, SERPINE2, ADAMTS6, P4HA1, MARCKS, COL7A1, TMEM165, ERO1A, CST3, RPS8, PDE10A, GNAS, RPL34, TPM2, CLMP, SH3BGRL3,
COL5A1, IL6, LIMS1, NPEPPS, RTN4, CD99, FBXO11, SEPTIN7, MATR3, RPS14, SMIM44, YBX1, UQCRB, TMED9, ZMYND8, ABCA1, TPM1, HILPDA, NUCB2, PFKFB4, SEC61G, PXDN, TIMP1, C1R, HAS2,
RPS19, ENO2, LMAN1, PAPPA, PFN1, COL6A2, SLC39A14, KPNB1, PTP4A2, BCAT1, PLOD1, ACTG1, MRPS6, VCAN, ADM, EGR1, WSB1, KIF13A, IGF2BP2, TGFB1, CMIP, CHCHD2, PPDPF, S100A11, SOX4
